Gene set: Ziram toxicogenomics tetrahydropyridine signs rotenone, PMC6355689 (Table4)
Species: Homo sapiens
Database: Enrichr library Table Mining of CRISPR Studies
Study: PMC6355689
Set type: hits from tables of published CRISPR screens

Genes (77):
- AIF1 (allograft inflammatory factor 1)
- AKT1 (AKT serine/threonine kinase 1)
- APAF1 (apoptotic peptidase activating factor 1)
- BAK1 (BCL2 antagonist/killer 1)
- BAX (BCL2 associated X, apoptosis regulator)
- BCL2 (BCL2 apoptosis regulator)
- BCL2L1 (BCL2 like 1)
- BDNF (brain derived neurotrophic factor)
- BNIP3 (BCL2 interacting protein 3)
- CASP1 (caspase 1)
- CASP12 (caspase 12 (gene/pseudogene))
- CASP3 (caspase 3)
- CASP7 (caspase 7)
- CASP8 (caspase 8)
- CASP9 (caspase 9)
- CCL2 (C-C motif chemokine ligand 2)
- CCND1 (cyclin D1)
- CDKN1A (cyclin dependent kinase inhibitor 1A)
- COX5A (cytochrome c oxidase subunit 5A)
- COX7A2L (cytochrome c oxidase subunit 7A2 like)
- CREB1 (cAMP responsive element binding protein 1)
- CTSB (cathepsin B)
- CYC1 (cytochrome c1)
- CYCS (cytochrome c, somatic)
- CYP1A1 (cytochrome P450 family 1 subfamily A member 1)
- DDIT3 (DNA damage inducible transcript 3)
- DDIT4 (DNA damage inducible transcript 4)
- DRD2 (dopamine receptor D2)
- E2F1 (E2F transcription factor 1)
- FOS (Fos proto-oncogene, AP-1 transcription factor subunit)
- GAPDH (glyceraldehyde-3-phosphate dehydrogenase)
- GCLC (glutamate-cysteine ligase catalytic subunit)
- GFAP (glial fibrillary acidic protein)
- GPT (glutamic--pyruvic transaminase)
- GPX1 (glutathione peroxidase 1)
- GPX4 (glutathione peroxidase 4)
- GSK3B (glycogen synthase kinase 3 beta)
- GSTA4 (glutathione S-transferase alpha 4)
- HBA1 (hemoglobin subunit alpha 1)
- HMOX1 (heme oxygenase 1)
- HSPA5 (heat shock protein family A (Hsp70) member 5)
- IDH3A (isocitrate dehydrogenase (NAD(+)) 3 catalytic subunit alpha)
- IFNG (interferon gamma)
- IGF1 (insulin like growth factor 1)
- IL1B (interleukin 1 beta)
- IL6 (interleukin 6)
- KIF1B (kinesin family member 1B)
- LRRK2 (leucine rich repeat kinase 2)
- MAP2K1 (mitogen-activated protein kinase kinase 1)
- MAPK1 (mitogen-activated protein kinase 1)
- MAPK3 (mitogen-activated protein kinase 3)
- MAPT (microtubule associated protein tau)
- MTOR (mechanistic target of rapamycin kinase)
- MYC (MYC proto-oncogene, bHLH transcription factor)
- NFE2L2 (NFE2 like bZIP transcription factor 2)
- NFKB1 (nuclear factor kappa B subunit 1)
- NTRK2 (neurotrophic receptor tyrosine kinase 2)
- ODC1 (ornithine decarboxylase 1)
- PIGC (phosphatidylinositol glycan anchor biosynthesis class C)
- PRDX2 (peroxiredoxin 2)
- PRDX3 (peroxiredoxin 3)
- PRKN (parkin RBR E3 ubiquitin protein ligase)
- PTGS2 (prostaglandin-endoperoxide synthase 2)
- RELA (RELA proto-oncogene, NF-kB subunit)
- SLC18A2 (solute carrier family 18 member A2)
- SLC6A3 (solute carrier family 6 member 3)
- SNCA (synuclein alpha)
- SOD1 (superoxide dismutase 1)
- SOD2 (superoxide dismutase 2)
- TGFB1 (transforming growth factor beta 1)
- TIMP3 (TIMP metallopeptidase inhibitor 3)
- TJP1 (tight junction protein 1)
- TNF (tumor necrosis factor)
- TP53 (tumor protein p53)
- TUBA1A (tubulin alpha 1a)
- UCHL1 (ubiquitin C-terminal hydrolase L1)
- VEGFA (vascular endothelial growth factor A)
